Organism: Homo sapiens
Source: BioGRID ORCS
Library: GECKO v2 (CRISPRn, knockout, Cas9)
Format: Pool, positive and negative selection
Genes scored: 21841
Analysis: MaGeCK
Hit criterion: Score.2 (FDR) < 0.05 OR Score.4 (FDR) < 0.05
Study: Manzano M (2018), PMID 30111820

Hits (833):
NonTargetingControlGuideForHuman_0415, NonTargetingControlGuideForHuman_0071, MIR3908, 100616217, MIR3180-4, hsa-mir-3669, 693151, XAB2, UBL4B, GOLGA6D, DDX55, RRP7A, HARS1, PHF8, S100A11, MED30, EXOSC8, SNAPC3, SMC2, MTG2, NUCLEOLIN, DDX56, ALAS1, CWC22, MED17,
RCC1, EMSY, EFTUD2, SNRNP200, RPL35, MOB4, NDUFB2, KEAP1, KIF2C, NOMO3, CDCA5, SMARCA5, HYPK, SYVN1, FDX2, CASTOR2, GLMN, MIR5692C2, RPL7A, KRTAP4-7, HNRNPF, NUMA1, MLST8, NDUFB11, UXT,
NDUFAF3, MRPL23, POLG, EIF3D, DUX4L8, USO1, GEMIN2, RTCB, ZPR1, PCBP1, ZNF573, TUFM, MCM2, 100302273, XRCC5, PHF12, RPL24, FOXD4L4, NBPF11, ARCN1, SASS6, RRP36, TEDC1, KAT8, ECT2,
RPL35A, EIF2S1, DARS2, PGS1, WDR3, PSMC5, PTPA, ZNG1B, ZNG1A, TFDP1, HMGCS1, NSMCE2, INTS15, AASDHPPT, LSM4, PPIL4, ETF1, PMM2, 100422970, ELOF1, MYBL2, UBE2D3, RPL10, HSPE1-MOB4, MED1,
DHDDS, STN1, DRAP1, RPA3, EIF5A, MAD2L2, EIF2B5, DIMT1, ROMO1, RSL24D1, STARD7, USP17L11, EIF3C, EXOSC9, RNGTT, DDX5, ELP5, WDR43, INTS12, ATAD3A, POLR3H, CIAO3, ATPAF2, DPY30, MED28,
PDE4DIP, GAB1, WDR77, UTP18, GINS2, INTS9, OR4F21, INCENP, UBA1, DHX37, TSEN2, PAM16, MIR4728, U2AF1, UBE3D, SAP130, SMS, TNFAIP8L2-SCNM1, RPS20, TYRO3, PISD, GPN2, PDCD2, ACSL4, C1orf56,
HTATSF1, SDHAF2, PYURF, GTF3C5, MIR1184-2, YARS2, PEX12, ST13, MARS2, PSME3, SF1, 100500815, DDX42, UTP4, MYBBP1A, NPIPB5, MRPS24, SNRPA1, WDR46, SRP19, RPLP0, RUVBL2, MIS18A, PSMG1, RRS1,
RABGGTA, ZBTB17, EEF2, USP17L22, MARCHF5, UBE2Q1, LIPT1, CMTR1, IPPK, MIR4472-2, HAUS8, TAFAZZIN, IDH3B, RFK, MRPL24, IGBP1, TRAPPC8, PFDN2, USP17L4, SDHC, ZWINT, GLE1, CDK2, MIR3180-5, HMGA1,
RAE1, MZT1, BUD31, CYB5B, NSMCE3, PGD, GTF2IRD1, HSPA9, SRSF3, HK2, WDR59, USP17L18, NPM1, CIP2A, NPAT, RFC5, STRAP, USP17L15, SRGAP2D, TPT1, CDK9, RIF1, 102465752, DKC1, EIF4E,
LTV1, SP1, RPS10-NUDT3, DDX51, NCAPG, PSMC2, GLMP, LARS2, RPAP2, URB1, MRPL45, IARS2, HTRA2, DBR1, TRMT5, TUBGCP4, PGA4, WDR1, SOD1, SRCAP, TMEM208, ATP6V1B2, RPL27A, POLR3B, EEFSEC,
CPOX, ALAD, CCT2, XRCC6, MRPS23, EIF2B4, TEN1, POLR1C, RPL6, NOMO2, ATP6V0E1, MIR6859-1, SPATA31A5, VMA22, SLC7A6OS, RIOK1, PMPCA, RBM39, GSTT2B, UQCR10, PGA3, MRPS10, PPP2CA, CENATAC, MTO1,
CDC16, NOMO1, SPATA31A7, RPL19, EBNA1BP2, ADSL, MAD2L1, SNU13, MRPL4, SNRPD1, POLE3, MRPL13, POM121C, BLTP2, MIS12, TADA3, POLD3, PPIAL4A, HNRNPL, SNF8, SARS1, CENPL, DTYMK, UTP15, MIR4512,
USP17L17, DDX41, NDUFB8, PABPC1, FTH1, COQ5, MTHFD1, UTP25, FGFR1, COMMD3, BTAF1, PPIAL4C, MCM3AP, NDUFS8, MRPL34, DAD1, STIL, RPL32, PPAT, UTP3, MIR5689, GNB1L, SPATA31A3, RSL1D1, DDX39A,
CTBP1, ITPK1, GRWD1, PSMD4, RPL5, FBXO22, PPP1R8, CTDP1, UPF1, TPR, TSR1, SART3, ZNHIT6, XPO5, RBM14-RBM4, IPO13, TCP1, PIM2, CKAP5, ALG2, RPS10, GINS3, PRR20B, NAA38, HNRNPM,
PAF1, NDOR1, RTF1, POLR2E, TUBG1, DNLZ, TOMM22, ECD, CEBPZ, RBM14, RANBP1, CCDC86, SMC5, GUK1, RPL39, TAF2, COA4, WDR7, DDX10, SRP14, UQCRQ, CTAGE15, MDC1, RPN1, TUT1,
NUDT21, FARSB, RPL10A, WDR83, THOC3, AATF, DUSP12, LIAS, PAXIP1, NOP14, MYC, KCTD10, COX7B, NELFCD, POLR2I, IMPDH2, SFSWAP, ATP5PB, CTNNBL1, RPA1, CIAO2B, CENPC, COX17, NENF, CERS4,
LSM11, NAE1, COA7, FBL, PRR20A, PDCD11, PSMB1, CFL1, NIPBL, NAA20, SNRNP70, HSPA5, TPI1, ATP6V0B, SKP1, NIP7, COASY, GPX4, EWSR1, CSNK2B, MIR3135B, MRPL21, LETM1, MED9, CHAF1B,
HAUS4, MRPL9, RBBP4, GET4, STAG2, MRPL38, HNRNPA1, MED10, PLK1, SFPQ, EIF3F, ATP1B3, ATP6AP2, VARS1, NBPF15, WDR33, H2AC14, METTL17, PSMB8, CPSF3, MIR6859-3, CDC45, TSEN34, HJURP, FANCA,
DAP3, AK6, KMT2B, PHB2, PRPF8, YARS1, TONSL, PSMC1, NUP58, RRP9, U2AF2, CHMP2A, RBMX, GFM1, RPL26, NPLOC4, THOC1, PSMD14, PRELID3B, USP17L20, PDXK, RNPS1, GMPPB, BARD1, PPCDC,
NOPCHAP1, DDI2, PCBP2, EIF5AL1, RPS15, SRGAP2B, NELFB, NDUFS5, NPIPA5, 100616427, SNRNP25, DOLK, PTCD1, RPS27, RPL36, TAF8, POLR1E, TSEN54, COPB1, KLHDC8A, ESPL1, FXN, TRMT112, POLR2J, EMG1,
IST1, PRPF19, RFX5, DDX47, MIR1304, MED14, SCO2, TAF1B, DDX18, SYMPK, ABCB7, NDUFB10, HUS1, PKMYT1, PDRG1, PET117, GTF2H3, GPATCH4, SLC3A2, ELP3, MRPL36, CTU1, POLR3K, PGAM1, NUP43,
OSGEP, RPL31, RPAIN, CAPZB, PSMB5, EIF1AX, RPL11, RUVBL1, KTI12, RPL18A, POLR2D, WDR44, H2AC13, TXNL4A, DNM2, MRPL57, PSMD7, TEDC2, SARS2, GOLGA6L9, BANF1, MED8, VPS25, SEM1, SF3B3,
SBNO1, CRCP, UTP14A, POLR2J2, ATP6V0D1, RPS26, TRAPPC1, NLE1, MCM6, KLF2, ARFRP1, ELP6, CDK1, SUPV3L1, MED19, UBE2I, DUT, MTX1, NPIPB3, POP7, RPL4, MRPL39, DDX21, RANGAP1, SRSF7,
RPL7, ATP5PO, RPL23, RPA2, GTF2H2, DARS1, CDC123, RPS16, HDAC3, PRPF39, SACM1L, POLR2C, COPA, USP5, GOLGA6L10, ZNF217, KANSL2, GOLGA6L22, ATP5ME, PNPT1, PSMA6, THAP11, MRPL18, RPL36A, DMAP1,
CCT4, GFER, MIR3929, COQ4, ATP6AP1, SMG7, PPIH, RPS8, EIF3B, NAA10, INO80C, MRPS12, KIF23, SYS1, IPO9, LIPT2, CPSF4, CDAN1, SNAP23, RFC4, SPDYE6, MTERF4, AGAP6, SRGAP2C, CDIPT,
SRSF2, NCBP1, PES1, RPS21, AHCY, BOLA2, TAMM41, RPS5, RPL13, TP53RK, PTPN23, TOMM40, BRF1, POLR2L, DPAGT1, CDC7, EMC6, EIF2S3, MIR8078, MRPS16, CMPK1, POLE4, ATP5MF, BCL2L2-PABPN1, LONP1,
PSMC3, AP2S1, EEF1A1, POP5, RARS2, RPS4X, ANAPC5, GOLGA6L6, GTPBP4, RPS14, MTOR, MIR663A, GRPEL1, CCND2, RPL21, PAK1IP1, RBFA, ATP6V1H, WDR24, CSTF3, PPAN-P2RY11, PRMT1, CENPW, NOP2, NDUFAF7,
NSMCE1, FARSA, ISCA2, NOL8, POLR2J3, SRSF1, GTF3C4, COPE, NARS2, EIF6, RPL14, HNRNPC, CDC20, MRPL3, SOD2, WDR74, ATP6V0C, PSMD1, YBX1, DIS3, PFN1, GEMIN5, SEC61A1, C8orf33, MIR8086,
JAK1, METTL1, HYOU1, SLC25A26, SLC25A22, SLC7A1, SCYL1, RPL37A, PFDN6, RPS11, HEATR1, WDR55, RNF113A, RACK1, RASA4B, SPDYE2B, DHODH, COQ2, ATP5F1A, ANAPC4, CCT8, ABT1, ATP2A2, RPL17, FAM50A,
G6PD, NEDD8, PSMD8, MIR1299, PSTK, HMBS, MCM7, WDR82, PSMA3, AGAP7P, ASH2L, HNRNPU, RPL23A, RPL9, RPUSD4, RPS19, RPS24, UFD1, RMP64, BATF, CDIN1, 100302165, PPP4C, TOP2A, FNTB,
SPDYE2, PCNA, RPL37, CCNA2, MIR6859-2, RPL12, SEH1L, RPL15, CAD, IMP4, AGAP5, RAD9A, ENO1, GAPDH, CDC23, SF3B5, PSMB3, PABPN1, PTPN11, SPDYE5, SMC1A, HSD17B10, BOLA2B, RPP38, PCF11,
KPNB1, RPL30, AGAP9, NAA30, SUMO2, RPL17-C18orf32, SDHD, OGA, RPS15A, PTPMT1, SRP9, LSM2, SPC24, MRPS14, RPL34, GOLGA6L1, SEC61B, TBCC, UBE2M, PSMB7, VMA12, MYH9, CXXC1, WASHC1, NOP58,
MSTO1, HAUS3, POLR3A, HCFC1, SCD, AGAP4, RPL18, NFS1, CIAO1, PHB1, NUP93, RPS18, EXOSC2, RAN, EIF3I, PPAN, COPB2, SF3B1, TUBB, UBL5, PRPF38B, UROD, CHEK1, SMU1, MIR3661,
IRF4, NDUFS2, ARL2, HSPE1, NOP16, RPL3, ALDOA, RPL13A

Screen: Cell-essential and growth restrictive genes in BCBL-1
Genes with a significant Mageck neg score are cell essential in the BCBL-1 cell line|Genes with a significant Mageck pos score are growth restrictive in the BCBL-1 cell line
Cells: BCBL-1 (Primary Effusion Lymphoma Cell Line)
Setup: Timecourse, 18 Days
Phenotype: cell proliferation
